Gene list: CPC014 ASC 24H-BRD-K69852452-10.0
Species: Homo sapiens
Database: Enrichr library LINCS L1000 Chem Pert
Set type: genes differentially expressed after treatment with a drug or compound
Resource: https://clue.io/

Up-regulated or higher (54):
- SLC22A1 (solute carrier family 22 member 1)
- ANKRD12 (ankyrin repeat domain 12)
- ERAP1 (endoplasmic reticulum aminopeptidase 1)
- SLC38A6 (solute carrier family 38 member 6)
- EP300 (EP300 lysine acetyltransferase)
- BCAR3 (BCAR3 adaptor protein, NSP family member)
- POLR3F (RNA polymerase III subunit F)
- BCL2L1 (BCL2 like 1)
- SERPINB3 (serpin family B member 3)
- DCP1A (decapping mRNA 1A)
- PLP1 (proteolipid protein 1)
- CLCN7 (Cl-/H+ antiporter 7)
- APOBEC3A (apolipoprotein B mRNA editing enzyme catalytic subunit 3A)
- CAPRIN1 (cell cycle associated protein 1)
- TBX2 (T-box transcription factor 2)
- SLC3A2 (solute carrier family 3 member 2)
- CRISP3 (cysteine rich secretory protein 3)
- IARS2 (isoleucyl-tRNA synthetase 2, mitochondrial)
- DUSP3 (dual specificity phosphatase 3)
- DLEC1 (DLEC1 cilia and flagella associated protein)
- CYP1A2 (cytochrome P450 family 1 subfamily A member 2)
- CCDC40 (coiled-coil domain 40 molecular ruler complex subunit)
- SRPK3 (SRSF protein kinase 3)
- AGRN (agrin)
- SLC38A7 (solute carrier family 38 member 7)
- PLXNA1 (plexin A1)
- GUF1 (GTP binding elongation factor GUF1)
- NAXD (NAD(P)HX dehydratase)
- NRCAM (neuronal cell adhesion molecule)
- PODXL (podocalyxin like)
- PLXDC1 (plexin domain containing 1)
- GMNN (geminin DNA replication inhibitor)
- CLN3 (CLN3 lysosomal/endosomal transmembrane protein, battenin)
- DIMT1 (DIM1 rRNA methyltransferase and ribosome maturation factor)
- SIKE1 (suppressor of IKBKE 1)
- SQLE (squalene epoxidase)
- PLS3 (plastin 3)
- CRK (CRK proto-oncogene, adaptor protein)
- SLC29A1 (solute carrier family 29 member 1 (Augustine blood group))
- RIMS2 (regulating synaptic membrane exocytosis 2)
- ABCC6 (ATP binding cassette subfamily C member 6)
- ESR1 (estrogen receptor 1)
- SSTR3 (somatostatin receptor 3)
- CCDC33 (coiled-coil domain containing 33)
- RFX1 (regulatory factor X1)
- CGGBP1 (CGG triplet repeat binding protein 1)
- LILRB3 (leukocyte immunoglobulin like receptor B3)
- SPPL2B (signal peptide peptidase like 2B)
- CD81 (CD81 molecule)
- PLSCR2 (phospholipid scramblase 2)
- RPL39L (ribosomal protein L39 like)
- CAPNS1 (calpain small subunit 1)
- RPL18 (ribosomal protein L18)
- GAR1 (GAR1 ribonucleoprotein)

Down-regulated or lower (27):
- ADCY2 (adenylate cyclase 2)
- ADD3 (adducin 3)
- APMAP (adipocyte plasma membrane associated protein)
- ARHGAP35 (Rho GTPase activating protein 35)
- ATP6V0C (ATPase H+ transporting V0 subunit c)
- C1QA (complement C1q A chain)
- CA14 (carbonic anhydrase 14)
- CDC14B (cell division cycle 14B)
- CDKN1B (cyclin dependent kinase inhibitor 1B)
- CLCNKB (chloride voltage-gated channel Kb)
- DYNC1LI2 (dynein cytoplasmic 1 light intermediate chain 2)
- EIF3M (eukaryotic translation initiation factor 3 subunit M)
- GNL3L (G protein nucleolar 3 like)
- GRIN1 (glutamate ionotropic receptor NMDA type subunit 1)
- HNRNPA3 (heterogeneous nuclear ribonucleoprotein A3)
- IFNW1 (interferon omega 1)
- KAT7 (lysine acetyltransferase 7)
- KHDRBS3 (KH RNA binding domain containing, signal transduction associated 3)
- MAU2 (MAU2 sister chromatid cohesion factor)
- NUP133 (nucleoporin 133)
- PMPCA (peptidase, mitochondrial processing subunit alpha)
- POP4 (POP4 ribonuclease P/MRP subunit)
- PRY (PTPN13 like Y-linked)
- PTBP2 (polypyrimidine tract binding protein 2)
- PYGL (glycogen phosphorylase L)
- RARB (retinoic acid receptor beta)
- ST3GAL6 (ST3 beta-galactoside alpha-2,3-sialyltransferase 6)
